# CPC009 VCAP 24H-BRD-K12393722-10.0

Organism: Homo sapiens
Source: Enrichr library LINCS L1000 Chem Pert
Set type: genes differentially expressed after treatment with a drug or compound
Resource: https://clue.io/

Up-regulated or higher (43):
- AASS (aminoadipate-semialdehyde synthase)
- ACTL7A (actin like 7A)
- ADARB1 (adenosine deaminase RNA specific B1)
- ADCK2 (aarF domain containing kinase 2)
- AKIRIN2-AS1
- AKR1A1 (aldo-keto reductase family 1 member A1)
- ALDH3A2 (aldehyde dehydrogenase 3 family member A2)
- AP3S2 (adaptor related protein complex 3 subunit sigma 2)
- BRD3OS (BRD3 opposite strand)
- CASP1 (caspase 1)
- COL4A3 (collagen type IV alpha 3 chain)
- COX7A2 (cytochrome c oxidase subunit 7A2)
- CYP51A1 (cytochrome P450 family 51 subfamily A member 1)
- DPY19L2P2 (DPY19L2 pseudogene 2)
- DTNB (dystrobrevin beta)
- DTX2 (deltex E3 ubiquitin ligase 2)
- FOXC2 (forkhead box C2)
- FRMPD4 (FERM and PDZ domain containing 4)
- HSPH1 (heat shock protein family H (Hsp110) member 1)
- IFNW1 (interferon omega 1)
- INTS9 (integrator complex subunit 9)
- KDR (kinase insert domain receptor)
- KIF18B (kinesin family member 18B)
- LHX1 (LIM homeobox 1)
- LSM14A (LSM14A mRNA processing body assembly factor)
- MELK (maternal embryonic leucine zipper kinase)
- MPP3 (MAGUK p55 scaffold protein 3)
- NPFFR1 (neuropeptide FF receptor 1)
- NPR2 (natriuretic peptide receptor 2)
- NR0B1 (nuclear receptor subfamily 0 group B member 1)
- NR0B2 (nuclear receptor subfamily 0 group B member 2)
- NRG1 (neuregulin 1)
- NTRK2 (neurotrophic receptor tyrosine kinase 2)
- PTK2B (protein tyrosine kinase 2 beta)
- PTPRC (protein tyrosine phosphatase receptor type C)
- RELB (RELB proto-oncogene, NF-kB subunit)
- RFX1 (regulatory factor X1)
- SYTL2 (synaptotagmin like 2)
- TAF7L (TATA-box binding protein associated factor 7 like)
- TFAP2A (transcription factor AP-2 alpha)
- TMPRSS3 (transmembrane serine protease 3)
- WASHC3 (WASH complex subunit 3)
- YIF1B (Yip1 interacting factor homolog B, membrane trafficking protein)

Down-regulated or lower (29):
- ADAMTS2 (ADAM metallopeptidase with thrombospondin type 1 motif 2)
- AKR1C1 (aldo-keto reductase family 1 member C1)
- ATN1 (atrophin 1)
- ATXN10 (ataxin 10)
- AURKA (aurora kinase A)
- BABAM2 (BRISC and BRCA1 A complex member 2)
- CD84 (CD84 molecule)
- CIAO3 (cytosolic iron-sulfur assembly component 3)
- CMPK1 (cytidine/uridine monophosphate kinase 1)
- COX7C (cytochrome c oxidase subunit 7C)
- CPA2 (carboxypeptidase A2)
- CPNE3 (copine 3)
- CTNNA1 (catenin alpha 1)
- CXCR3 (C-X-C motif chemokine receptor 3)
- CYP1A1 (cytochrome P450 family 1 subfamily A member 1)
- DDX19A (DEAD-box helicase 19A)
- ELK1 (ETS transcription factor ELK1)
- FAHD2A (fumarylacetoacetate hydrolase domain containing 2A)
- GCAT (glycine C-acetyltransferase)
- GREM2 (gremlin 2, DAN family BMP antagonist)
- H4C4 (H4 clustered histone 4)
- HGF (hepatocyte growth factor)
- INPP1 (inositol polyphosphate-1-phosphatase)
- LMF2 (lipase maturation factor 2)
- PFKL (phosphofructokinase, liver type)
- PLXND1 (plexin D1)
- SATB1 (SATB homeobox 1)
- SMARCA4 (SWI/SNF related BAF chromatin remodeling complex subunit ATPase 4)
- UBE3C (ubiquitin protein ligase E3C)
